Gene set: BRD-K44568925
Species: Homo sapiens
Database: Harmonizome dataset LINCS L1000 CMAP Chemical Perturbation Consensus Signatures
Set type: small molecule perturbation
Association: gene-small molecule associations by differential expression of gene following small molecule perturbation
Measurement: gene expression by L1000 assay

Increased expression (15):
FGFR2 IFRD2 GAN ABCA8 TCFL5 ALDOA XIC EDA REEP5 CCNE2 SAYSD1 CSRP1 CYP19A1 ID4 ZNF529

Decreased expression (19):
BACE2, ACAA1, HPD, CAST, ZNF749, MTNR1A, WNT6, SPATA6L, RNF128, MAP7, DDX3Y, MTSS1, MEGF9, TRPC2, UBXN2B, APBB2, CEACAM1, SYF2, TMPRSS4
